Organism: Homo sapiens
Source: Harmonizome dataset CMAP Signatures of Differentially Expressed Genes for Small Molecules
Set type: small molecule perturbation
Association: gene-small molecule associations by differential expression of gene following small molecule perturbation
Measurement: gene expression by microarray

Increased expression (99):
- RANGAP1 (Ran GTPase activating protein 1)
- KIAA0485
- TGFBRAP1 (transforming growth factor beta receptor associated protein 1)
- EIF5B (eukaryotic translation initiation factor 5B)
- RALGDS (ral guanine nucleotide dissociation stimulator)
- EDEM3 (ER degradation enhancing alpha-mannosidase like protein 3)
- COX5B (cytochrome c oxidase subunit 5B)
- RAD23B (RAD23 nucleotide excision repair protein B)
- SLC35C1 (solute carrier family 35 member C1)
- MEX3C (mex-3 RNA binding family member C)
- SLC23A2 (solute carrier family 23 member 2)
- LONP2 (lon peptidase 2, peroxisomal)
- PDGFA (platelet derived growth factor subunit A)
- TWF1 (twinfilin actin binding protein 1)
- EML1 (EMAP like 1)
- TAF15 (TATA-box binding protein associated factor 15)
- HSPG2 (heparan sulfate proteoglycan 2)
- MTERF4 (mitochondrial transcription termination factor 4)
- ZNF609 (zinc finger protein 609)
- ITPR1 (inositol 1,4,5-trisphosphate receptor type 1)
- ASTE1 (asteroid structure-specific endonuclease 1)
- OSBPL3 (oxysterol binding protein like 3)
- FGF2 (fibroblast growth factor 2)
- ATP11B (ATPase phospholipid transporting 11B (putative))
- NEDD9 (neural precursor cell expressed, developmentally down-regulated 9)
- USF2 (upstream transcription factor 2, c-fos interacting)
- NOP14-AS1 (NOP14 antisense RNA 1)
- NFATC2IP (nuclear factor of activated T cells 2 interacting protein)
- SETDB1 (SET domain bifurcated histone lysine methyltransferase 1)
- ALMS1 (ALMS1 centrosome and basal body associated protein)
- FAM149B1 (family with sequence similarity 149 member B1)
- CCDC88C (coiled-coil and HOOK domain protein 88C)
- KLHL24 (kelch like family member 24)
- CLCN3 (Cl-/H+ antiporter 3)
- DYNC2LI1 (dynein cytoplasmic 2 light intermediate chain 1)
- PDGFRA (platelet derived growth factor receptor alpha)
- ARHGEF7 (Rho guanine nucleotide exchange factor 7)
- ZNF444 (zinc finger protein 444)
- CPE (carboxypeptidase E)
- DNAJC24 (DnaJ heat shock protein family (Hsp40) member C24)
- SYT17 (synaptotagmin 17)
- LAMB1 (laminin subunit beta 1)
- DDX54 (DEAD-box helicase 54)
- TCAF1 (TRPM8 channel associated factor 1)
- IMPACT (impact RWD domain protein)
- RAB11FIP2 (RAB11 family interacting protein 2)
- HIC2 (HIC ZBTB transcriptional repressor 2)
- SLITRK5 (SLIT and NTRK like family member 5)
- TBL1X (transducin beta like 1 X-linked)
- SLC7A1 (solute carrier family 7 member 1)
- APLP2 (amyloid beta precursor like protein 2)
- ACACB (acetyl-CoA carboxylase beta)
- ABLIM1 (actin binding LIM protein 1)
- SF3B1 (splicing factor 3b subunit 1)
- MED1 (mediator complex subunit 1)
- SH2D3A (SH2 domain containing 3A)
- RPL14 (ribosomal protein L14)
- DYRK2 (dual specificity tyrosine phosphorylation regulated kinase 2)
- PRRC2C (proline rich coiled-coil 2C)
- ZBTB38 (zinc finger and BTB domain containing 38)
- HOOK1 (hook microtubule tethering protein 1)
- EIF4G1 (eukaryotic translation initiation factor 4 gamma 1)
- ZNF200 (zinc finger protein 200)
- ATP6V0E1 (ATPase H+ transporting V0 subunit e1)
- STEEP1 (STING1 ER exit protein 1)
- RXYLT1 (ribitol xylosyltransferase 1)
- TPP2 (tripeptidyl peptidase 2)
- PBXIP1 (PBX homeobox interacting protein 1)
- MARCKS (myristoylated alanine rich protein kinase C substrate)
- TGOLN2 (trans-golgi network protein 2)
- DMXL1 (Dmx like 1)
- PDCD4 (programmed cell death 4)
- PGK1 (phosphoglycerate kinase 1)
- CEP290 (centrosomal protein 290)
- TBC1D16 (TBC1 domain family member 16)
- RPL38 (ribosomal protein L38)
- ARG2 (arginase 2)
- AKAP13 (A-kinase anchoring protein 13)
- ZNF696 (zinc finger protein 696)
- BCL11A (BCL11 transcription factor A)
- NPM3 (nucleophosmin/nucleoplasmin 3)
- SERINC5 (serine incorporator 5)
- ANKRD12 (ankyrin repeat domain 12)
- COL1A1 (collagen type I alpha 1 chain)
- SEC14L1 (SEC14 like lipid binding 1)
- PRMT2 (protein arginine methyltransferase 2)
- SUGP1 (SURP and G-patch domain containing 1)
- MEIS3P1 (Meis homeobox 3 pseudogene 1)
- NBN (nibrin)
- CXCL2 (C-X-C motif chemokine ligand 2)
- PIK3R1 (phosphoinositide-3-kinase regulatory subunit 1)
- NR3C1 (nuclear receptor subfamily 3 group C member 1)
- BICD2 (BICD cargo adaptor 2)
- BLTP2 (bridge-like lipid transfer protein family member 2)
- GALK2 (galactokinase 2)
- ZMYM2 (zinc finger MYM-type containing 2)
- ZNF107 (zinc finger protein 107)
- TGFBR3 (transforming growth factor beta receptor 3)
- RBL2 (RB transcriptional corepressor like 2)

Decreased expression (99):
- ABHD17A (abhydrolase domain containing 17A, depalmitoylase)
- AKIRIN1 (akirin 1)
- ALDH18A1 (aldehyde dehydrogenase 18 family member A1)
- ALG3 (ALG3 alpha-1,3- mannosyltransferase)
- ANKZF1 (ankyrin repeat and zinc finger peptidyl tRNA hydrolase 1)
- APOBEC3C (apolipoprotein B mRNA editing enzyme catalytic subunit 3C)
- ARAF (A-Raf proto-oncogene, serine/threonine kinase)
- ARHGEF16 (Rho guanine nucleotide exchange factor 16)
- ARL2 (ARF like GTPase 2)
- ASAP1 (ArfGAP with SH3 domain, ankyrin repeat and PH domain 1)
- ATP6V1F (ATPase H+ transporting V1 subunit F)
- BSG (basigin (Ok blood group))
- CAD (carbamoyl-phosphate synthetase 2, aspartate transcarbamylase, and dihydroorotase)
- CAPNS1 (calpain small subunit 1)
- CDA (cytidine deaminase)
- CDC37 (cell division cycle 37, HSP90 cochaperone)
- CHRNA5 (cholinergic receptor nicotinic alpha 5 subunit)
- CINP (cyclin dependent kinase 2 interacting protein)
- CNN2 (calponin 2)
- CRIP2 (cysteine rich protein 2)
- CRK (CRK proto-oncogene, adaptor protein)
- CYC1 (cytochrome c1)
- DCLRE1A (DNA cross-link repair 1A)
- DDA1 (DET1 and DDB1 associated 1)
- DEAF1 (DEAF1 transcription factor)
- DHX8 (DEAH-box helicase 8)
- DPM2 (dolichyl-phosphate mannosyltransferase subunit 2, regulatory)
- EIF2S3 (eukaryotic translation initiation factor 2 subunit gamma)
- EMP3 (epithelial membrane protein 3 (MAM blood group))
- ERI3 (ERI1 exoribonuclease family member 3)
- FXYD5 (FXYD domain containing ion transport regulator 5)
- GAMT (guanidinoacetate N-methyltransferase)
- GDE1 (glycerophosphodiester phosphodiesterase 1)
- GET3 (guided entry of tail-anchored proteins factor 3, ATPase)
- GIT1 (GIT ArfGAP 1)
- GPHN (gephyrin)
- GPX4 (glutathione peroxidase 4)
- GRPR (gastrin releasing peptide receptor)
- HINFP (histone H4 transcription factor)
- KDELR1 (KDEL endoplasmic reticulum protein retention receptor 1)
- KDM5C (lysine demethylase 5C)
- LCP1 (lymphocyte cytosolic protein 1)
- LOXL1 (lysyl oxidase like 1)
- MAGOH (mago homolog, exon junction complex subunit)
- MED18 (mediator complex subunit 18)
- METTL8 (methyltransferase 8, tRNA N3-cytidine)
- MLF2 (myeloid leukemia factor 2)
- MPDU1 (mannose-P-dolichol utilization defect 1)
- NAPA (NSF attachment protein alpha)
- NEU1 (neuraminidase 1)
- NFKBIL1 (NFKB inhibitor like 1)
- NHEJ1 (non-homologous end joining factor 1)
- NUTF2 (nuclear transport factor 2)
- OGDH (oxoglutarate dehydrogenase)
- P2RX4 (purinergic receptor P2X 4)
- PGD (phosphogluconate dehydrogenase)
- PHACTR4 (phosphatase and actin regulator 4)
- PLCG2 (phospholipase C gamma 2)
- PLP2 (proteolipid protein 2)
- POGK (pogo transposable element derived with KRAB domain)
- POLD4 (DNA polymerase delta 4, accessory subunit)
- POLR2J (RNA polymerase II subunit J)
- POLR2J2 (RNA polymerase II subunit J2)
- PPP1CA (protein phosphatase 1 catalytic subunit alpha)
- PRMT1 (protein arginine methyltransferase 1)
- PRMT5 (protein arginine methyltransferase 5)
- PRPF8 (pre-mRNA processing factor 8)
- PSENEN (presenilin enhancer, gamma-secretase subunit)
- PSMC3 (proteasome 26S subunit, ATPase 3)
- RHBDF2 (rhomboid 5 homolog 2)
- RHOC (ras homolog family member C)
- RRAS (RAS related)
- SCMH1 (Scm polycomb group protein homolog 1)
- SELENOT (selenoprotein T)
- SH3BGRL3 (SH3 domain binding glutamate rich protein like 3)
- SLC25A1 (solute carrier family 25 member 1)
- SPTLC3 (serine palmitoyltransferase long chain base subunit 3)
- STIP1 (stress induced phosphoprotein 1)
- STX4 (syntaxin 4)
- TBC1D17 (TBC1 domain family member 17)
- TBL1XR1 (TBL1X/Y related 1)
- TECR (trans-2,3-enoyl-CoA reductase)
- TIMM50 (translocase of inner mitochondrial membrane 50)
- TLE5 (TLE family member 5, transcriptional modulator)
- TLN1 (talin 1)
- TMEM115 (transmembrane protein 115)
- TMEM230 (transmembrane protein 230)
- TNFRSF12A (TNF receptor superfamily member 12A)
- TOMM22 (translocase of outer mitochondrial membrane 22)
- TSPAN1 (tetraspanin 1)
- UBE2M (ubiquitin conjugating enzyme E2 M)
- UBE2S (ubiquitin conjugating enzyme E2 S)
- UROS (uroporphyrinogen III synthase)
- USP21 (ubiquitin specific peptidase 21)
- WDR83OS (WD repeat domain 83 opposite strand)
- YIPF5 (Yip1 domain family member 5)
- ZFYVE21 (zinc finger FYVE-type containing 21)
- ZMAT5 (zinc finger matrin-type 5)
- ZNF669 (zinc finger protein 669)

Gene set: AG-012559-6920
